Set: A549 TAZEMETOSTAT 10NM 24H
Species: Homo sapiens
Database: Enrichr library Sciplex Drug Perturbation Signatures 2025
Set type: genes differentially expressed after treatment with a drug or compound
Resource: https://jaspar.elixir.no/

Up-regulated or higher (500):
ABCG2, ABTB2, ABTB3, ACAP3, ACTG1, ACTN1, ACTN4, ACTR2, ADAM10, ADNP, AGAP1, AGFG1, AGPS, AGR2, AHNAK2, AKAP13, AKR1B10, AKR1C3, ALDH3A1, ALKBH5, ANKRD13C, ANO10, ANXA1, AP2A1, AP2B1,
AP2M1, AP2S1, APLP2, ARHGAP18, ARL6IP5, ARMC7, ARPC2, ASXL2, ATAD5, ATG9A, ATP1B1, ATP2B1, ATP6AP2, ATXN7L1, AUP1, BAZ1B, BCLAF1, BICDL1, BID, BRD8, BRK1, BRMS1L, BSG, BUB3, CA12,
CALU, CAMKMT, CAPN2, CAPNS1, CARMIL1, CAVIN1, CBFB, CBX5, CCDC7, CCDC80, CCDC91, CCNI, CCNT1, CD151, CD55, CD63, CDC123, CDR2, CEACAM6, CENPP, CEP164, CHCHD10, CHD7, CHD8, CHLSN,
CHST11, CHUK, CIZ1, CLEC16A, CLIP4, CLPTM1, CLTA, CNIH1, CNNM1, CNNM2, COMMD1, COMT, COPB1, CORO1B, CORO1C, COX4I1, COX6B1, COX7A2, COX8A, CPLX2, CPNE3, CPNE8, CPSF6, CREB1, CRIM1,
CSDE1, CTDSPL, CTNNB1, CTNND1, CTSB, CTTN, CUL3, CUL4A, CYB561, CYP4F3, CYTH3, DAG1, DCAF7, DDX23, DEPDC1B, DGKH, DHCR24, DHX57, DIAPH2, DIAPH3, DLGAP3, DNA2, DNAJA1, DNM1L, DNM2,
DNMT1, DPY19L1, DPY19L4, DST, DTL, DUSP16, DUSP4, E2F3, ECE1, EEF1D, EEIG1, EIF2B3, EIF3K, EIF4E2, EIF5B, ELAVL1, EMC10, EMC3, ENO1, ENTPD2, EPB41L5, EPDR1, EPHX1, EREG, ERICH1,
ESF1, EXOC6B, EXT1, EZH2, FBXL5, FBXO28, FBXO9, FER, FGA, FGFR4, FHL2, FIGN, FN1, FOXRED2, FTL, FXYD5, G3BP1, GABRB3, GALNT1, GAPDH, GCNT2, GCNT3, GDA, GIT2, GLG1,
GLI2, GNAQ, GNPDA1, GOLGA3, GOPC, GPC6, GPRC5A, GPX2, GSPT1, GSTP1, GTF3C4, GULP1, H2AZ1, HDGF, HDLBP, HELB, HERPUD2, HIF1A, HIPK1, HIVEP1, HMG20A, HP1BP3, HSD17B12, HSP90AA1, HSPD1,
HSPH1, HUWE1, ICA1L, IGF2R, IGFBP4, IGSF1, INTS3, INVS, IQGAP2, IQGAP3, IRAK1, IRS2, ITFG2, ITGA6, ITGB1, ITGB5, ITPK1, JUP, KCTD3, KDELR1, KIAA0319L, KIAA0825, KIF2C, KMT2E, KNTC1,
KPNB1, KRT18, KRT19, KRT8, KTN1, LACTB2, LAMC1, LAMP2, LARS1, LBR, LDHA, LDLR, LITAF, LMAN2, LMNA, LOC112694756, LRCH1, LRP11, LRPAP1, LRRC41, LUZP1, LYN, MAP2K5, MAP3K11, MAP3K9,
MAP7, MARK3, MAVS, MCMBP, MED13L, MEIS1, METTL5, MGST3, MLEC, MMS22L, MPRIP, MTCH2, MTCL2, MTDH, MTPN, MTR, MUSK, MYH9, MYO1B, MYO1E, MYOF, MZT2B, NABP1, NACC2, NAT8,
NBAS, NCAPD2, NCOR2, NEBL, NECTIN2, NF1, NFATC3, NFIA, NFIB, NIBAN2, NOP58, NPTN, NQO1, NR4A2, NRCAM, NRG2, NRP1, NUDC, NUP107, NUP153, NUP205, NUP98, NXN, OPA3, ORAI2,
OSGIN2, P4HB, PA2G4, PARK7, PARP1, PARPBP, PBX1, PCSK7, PCYOX1, PDE4B, PDIA4, PDIA6, PEBP1, PES1, PFN1, PHF14, PHLPP2, PHTF2, PI4KA, PIBF1, PIGN, PIR, PKM, PLCXD3, PLEKHA5,
PLIN4, PLOD1, PLP2, PNN, POLR2A, PPA1, PPP1CA, PPP2CB, PPP3CA, PRAG1, PRDX1, PRKCE, PRKDC, PROC, PRPF38B, PRPF40A, PRPF6, PRPS2, PRRC2C, PSMB5, PSMD4, PSMD8, PSME3IP1, PTMS, PTOV1,
PTRH2, PTTG1IP, PUDP, PYDC1, RAD21, RALA, RASEF, RBMS2, RC3H1, RCOR1, RDX, RETREG3, RICTOR, RNASEH1, RNF111, ROCK2, RPAP3, RPL18A, RPL27, RPL27A, RPL30, RPL36AL, RPL5, RPLP1, RPLP2,
RPN2, RPRD1A, RPS17, RPS4X, RSL1D1, RTN3, RTN4, S100A10, S100A4, S100A6, SACS, SAE1, SCD, SCRN1, SDHA, SDK2, SENP5, SEPTIN7, SERPINE1, SETD7, SFTPA2, SH3KBP1, SIPA1L3, SKA2, SLA2,
SLC20A2, SLC22A23, SLC2A6, SLC36A4, SLC38A12, SLC39A1, SLC39A10, SLC3A2, SLC6A6, SLC7A5, SLK, SMC4, SMOX, SMU1, SMYD3, SNRPB, SON, SP100, SPATA6L, SPATS2L, SPG21, SPTAN1, SPTBN1, SQLE, STAU1,
STEAP2, STIP1, SUCLA2, SYNGR2, SYT1, TBC1D4, TBC1D5, TCF12, TCF7L2, TFB1M, TGFB2, TGFBR3, TGIF1, TGOLN2, THRAP3, THSD7A, TIMELESS, TKT, TLK1, TMEM123, TMEM131, TMF1, TNFAIP8, TNPO1, TNPO3,
TOM1L1, TOP3A, TPD52, TPD52L1, TPI1, TPM3, TRAK1, TRAPPC12, TRAPPC9, TRIOBP, TUBA1B, TUBB4B, TUFM, TXN2, UBC, UBE2D3, UBL4A, UFC1, UGDH, UGGT2, UHMK1, UHRF2, UQCRFS1, URB1, USP54,
VASP, VIM, VPS13B, WASHC4, WDR27, WDR35, XPC, XPO5, XRCC3, XRCC6, YIF1B, YWHAB, ZBTB1, ZBTB38, ZDHHC20, ZFP36L1, ZFP36L2, ZFX, ZKSCAN1, ZNF532, ZNF609, ZNF654, ZNF770, ZNF787, ZSCAN5A

Down-regulated or lower (500):
MCTP1, FARS2, PDE8A, AHCYL2, MSI2, PIGF, MGLL, KLHDC2, MBNL1, BICC1, CBR4, MLPH, PARD3B, GCLC, TTC28, DSCAML1, SF3A3, CSGALNACT1, NEDD4, TALDO1, DENND5A, GMDS, ASXL1, ATXN2, MTFR1,
SMAD2, GBE1, RAP1GDS1, FILIP1, SMURF1, CLASP1, MED13, SCAF11, FAM219A, ALS2, FLVCR1, RPS18, REV3L, FNDC3B, CCT4, SIPA1L1, ARHGEF3, FCHSD2, IGF2BP3, CP, CREBBP, PACS1, TTC1, RPS23, LRIG1,
PPIL2, PCDH9, ANXA4, ASH1L, ATAD2, SETD2, LGALS12, MEF2A, PCMTD1, TSC2, CCT3, SH3RF1, PTBP3, DMXL2, C5, SPATS2, RIMKLB, FGFR1, PIGL, STRN3, SKIL, IQCK, EEA1, ZFR, PHLDB2,
FMNL2, C2CD5, RC3H2, VCAN, TSPAN14, SMCHD1, TUBGCP5, SLC45A4, CSNK1A1, SLC38A1, RPL7L1, ROBO1, BTBD7, ERC2, SLC7A11, PHKB, TP63, RNF213, ULK4, RPS2, RPL23, SMIM14, DGKD, BCAS1, SNAP25,
BRD4, CFH, PITPNC1, FOXP1, RBM39, MAPK10, SENP6, SNX4, GTF3C2, ARFGEF2, PLEKHA6, CNTN1, MORF4L2, R3HDM2, ATL2, SLC22A3, NBEAL1, N4BP2L2, KIF3C, HNRNPC, HPGD, PHLPP1, RAB2A, PSME4, RPS6,
ESCO1, MAPKAP1, TNS3, RLF, MAGI2, CDK6, TNRC18, PRKCA, TNRC6A, ITGB4, RPL14, MYO19, PSAT1, FRMD3, LPGAT1, COL4A3, DCAF5, PPP1R9A, RPS3, PDLIM5, B4GALT1, ATP9A, MTRFR, NRG1, SEC13,
HLCS, MYADM, RTCB, FAM107B, RPS24, SLC39A14, DCAF10, TRIM24, PER2, PDE3A, PRPF8, SH3D19, IMMT, PKN2, GFPT1, SMOC1, TBCD, FNBP1, MAN1A2, DCAF6, METAP1D, PTPRG, LIMCH1, CDC27, KLHDC4,
TMTC2, PAAF1, KLHDC10, APPBP2, RAB1A, SNRNP70, XRCC5, RPLP0, KANSL1, PPP1R13B, TMEM156, RPRD2, GNPTAB, UBE2R2, ATF7IP2, SLC2A13, LMAN1, MDM2, PPP2R5C, SIN3A, VPS35L, MSH3, LARP1, TPCN1, ZC3HAV1,
CCND3, PCED1B, ZNF518A, RPL23A, ANKIB1, ACYP2, SHANK2, PAIP2, PLCB1, ARID4B, PDE4D, NCOA2, IARS1, TACC3, DEAF1, HSPA4L, SEPTIN6, CUX1, RPS6KA3, FAU, MUC5AC, TCERG1, LRRFIP1, PTK2, ZCCHC7,
PM20D1, KMT2A, NR3C1, LRRK2, ZNF346, CACNA1D, UBE2K, NSMCE2, EFCAB14, NPAS2, GABPB1, AOPEP, CLASP2, CAMK1D, VPS53, HSDL2, SMAD3, ARHGAP5, ATP2A2, MGST1, TOM1L2, ZNRF1, ZNF438, GLYR1, FBL,
USP34, FANCL, SETD5, IGF1R, SBF2, ARHGEF28, PRKRA, ZMYM4, KIF4A, THADA, LTBP1, OPHN1, UBB, RASAL2, PCSK5, ABCC4, NDUFAF6, UTRN, GSK3B, CSTPP1, NT5C3A, FAM193A, SPG11, LUC7L3, ZZEF1,
WWP1, TXNRD1, TRIM37, RPL29, ZMYM2, TBCK, CDC42SE2, GPCPD1, BABAM2, SLC33A1, ADGRG6, ELF2, NCOA3, WWOX, LARP4B, RAP1B, UBAP2, TBC1D8, IL6ST, PTPRJ, PDE10A, FUT8, WDR26, AFF1, BLTP3A,
STAU2, R3HDM1, PPM1D, RBM28, CMSS1, EPS8, SMG6, RCAN3, AKR1B1, VDAC2, ILF3, SQSTM1, RNF216, IMMP2L, VPS13C, UBTF, MKI67, RBMS1, WSB1, ORC5, TRPM7, GPHN, FAM13A, ERC1, HDAC8,
CAMTA1, EPN2, AMIGO2, ACER3, FYCO1, CDS2, TYW5, PAPPA, WWTR1, RHPN2, BAZ2A, PSMB3, GANAB, RPS29, PTPRM, THRB, PRICKLE2, SLTM, FGD6, USP32, PTP4A1, STK24, CPT1A, SPAG9, DLG5,
MICU1, PLIN3, LGSN, EGFR, PARVA, SSH1, NEMF, PTPN13, PDIA3, DDX56, RBM47, MAML3, SF3B2, LIMS1, PILRB, WDR73, RPS6KC1, PLA2G4A, POM121C, MUC5B, COIL, TGFBI, UBXN4, NCOR1, ZRANB3,
FLNA, WDFY3, GLIS3, KYNU, AXL, LLGL2, ATOSA, TAOK3, UBE2E1, ZNF148, NR2F2, SNX1, APP, HELZ, CLIP1, ELMO1, PATJ, ABR, ZXDC, ZNF618, RALGAPB, DNM1, RPL38, RBM6, TBC1D1,
STK38, WDR44, DENND4C, KRT81, TRA2A, CAMK2D, RPH3AL, ZFYVE9, MYO15B, RPN1, RPS5, EIF2S1, NOLC1, ABCC3, WWC1, XPO7, NUMB, BCAS3, ZNF638, TLN1, DHX32, BIRC6, SMC5, ATXN1, KDM2A,
NFE2L2, ARSL, BLTP2, SHTN1, NBEA, RALY, RASSF9, HKDC1, NFAT5, PCCA, GRAMD1A, BLVRB, RANBP17, TMEM65, POGZ, CEP112, RTF2, DCAF1, UBQLN1, PPA2, PRPF3, PMEPA1, RANBP2, EHBP1, USP47,
SRGAP1, CYP24A1, CNTNAP3B, TMC5, TMEM117, VTI1A, RPL18, APBB2, SLC39A11, RRBP1, NHSL1, PCNX2, NUP62, AGO2, IQCJ-SCHIP1, KCMF1, HIBADH, ERBIN, CTPS2, GPATCH8, SND1, MPHOSPH8, OSBP, PDS5A, POU2F1,
TPM4, FRYL, FHIT, ARHGAP26, KCNT2, SHARPIN, ARMH3, BAIAP2L1, MYCBP2, CEP350, TM4SF20, SLC25A3, ELL2, CD99L2, ANKLE2, XPNPEP3, RPL3, SLC4A2, BCL2L1, ALDH1A1, CEP85L, UPF3B, RPS27, ARID1B, MON2
